Organism: Homo sapiens
Source: Enrichr library LINCS L1000 Chem Pert
Set type: genes differentially expressed after treatment with a drug or compound
Resource: https://clue.io/

Up-regulated or higher (146):
- TBXA2R (thromboxane A2 receptor)
- CYP1A2 (cytochrome P450 family 1 subfamily A member 2)
- AKAP13 (A-kinase anchoring protein 13)
- NREP (neuronal regeneration related protein)
- CPA1 (carboxypeptidase A1)
- ADSL (adenylosuccinate lyase)
- RACK1 (receptor for activated C kinase 1)
- BCL6 (BCL6 transcription repressor)
- DNAH6 (dynein axonemal heavy chain 6)
- ATP2A2 (ATPase sarcoplasmic/endoplasmic reticulum Ca2+ transporting 2)
- PLS1 (plastin 1)
- EIF1AX (eukaryotic translation initiation factor 1A X-linked)
- ASCL1 (achaete-scute family bHLH transcription factor 1)
- CTTN (cortactin)
- DKFZP434A062 (uncharacterized LOC26102)
- NRP2 (neuropilin 2)
- PNP (purine nucleoside phosphorylase)
- POLG2 (DNA polymerase gamma 2, accessory subunit)
- HSPH1 (heat shock protein family H (Hsp110) member 1)
- ZNHIT2 (zinc finger HIT-type containing 2)
- ARG1 (arginase 1)
- FAH (fumarylacetoacetate hydrolase)
- SEC61A2 (SEC61 translocon subunit alpha 2)
- GATA1 (GATA binding protein 1)
- FUBP1 (far upstream element binding protein 1)
- CDC42 (cell division cycle 42)
- ITPKA (inositol-trisphosphate 3-kinase A)
- ETV2 (ETS variant transcription factor 2)
- FZR1 (fizzy and cell division cycle 20 related 1)
- CAPN1 (calpain 1)
- EIF5B (eukaryotic translation initiation factor 5B)
- ACKR4 (atypical chemokine receptor 4)
- CYP2E1 (cytochrome P450 family 2 subfamily E member 1)
- SPACA9 (sperm acrosome associated 9)
- INF2 (inverted formin 2)
- ARID4B (AT-rich interaction domain 4B)
- FBXO24 (F-box protein 24)
- ZNHIT3 (zinc finger HIT-type containing 3)
- ACAN (aggrecan)
- CALD1 (caldesmon 1)
- OGT (O-linked N-acetylglucosamine (GlcNAc) transferase)
- HECA (HECA ribonucleoprotein granule regulator)
- EI24 (EI24 autophagy associated transmembrane protein)
- JUN (Jun proto-oncogene, AP-1 transcription factor subunit)
- BEX4 (brain expressed X-linked 4)
- CDH6 (cadherin 6)
- CCND2 (cyclin D2)
- MELK (maternal embryonic leucine zipper kinase)
- BIRC2 (baculoviral IAP repeat containing 2)
- BTD (biotinidase)
- TCP10L3 (t-complex 10 like 3 (pseudogene))
- HIGD2A (HIG1 hypoxia inducible domain family member 2A)
- LMO4 (LIM domain only 4)
- LIG3 (DNA ligase 3)
- PTPRC (protein tyrosine phosphatase receptor type C)
- TJAP1 (tight junction associated protein 1)
- HEXA (hexosaminidase subunit alpha)
- CYP2A7P1 (cytochrome P450 family 2 subfamily A member 7 pseudogene 1)
- RASL12 (RAS like family 12)
- KLHL27 (kelch like family member 27)
- MEAK7 (MTOR associated protein MEAK7)
- ADCY3 (adenylate cyclase 3)
- NOL3 (nucleolar protein 3)
- CPA2 (carboxypeptidase A2)
- RAD50 (RAD50 double strand break repair protein)
- SMG7-AS1 (SMG7 antisense RNA 1)
- IVD (isovaleryl-CoA dehydrogenase)
- ZNF451 (zinc finger protein 451)
- FGA (fibrinogen alpha chain)
- APOE (apolipoprotein E)
- NPY6RP (neuropeptide Y receptor Y6, pseudogene)
- DYNC1LI2 (dynein cytoplasmic 1 light intermediate chain 2)
- CTSS (cathepsin S)
- LST1 (leukocyte specific transcript 1)
- C5 (complement C5)
- ZNF821 (zinc finger protein 821)
- PPFIBP2 (PPFIB scaffold protein 2)
- CLCN7 (Cl-/H+ antiporter 7)
- EBP (EBP cholestenol delta-isomerase)
- CAPN10 (calpain 10)
- CACNA1D (calcium voltage-gated channel subunit alpha1 D)
- AMOT (angiomotin)
- GP6 (glycoprotein VI platelet)
- FOSL2 (FOS like 2, AP-1 transcription factor subunit)
- CBLL1 (Cbl proto-oncogene like 1)
- CAPN6 (calpain 6)
- RASGRF1 (Ras protein specific guanine nucleotide releasing factor 1)
- PPARD (peroxisome proliferator activated receptor delta)
- CAPN9 (calpain 9)
- AOX1 (aldehyde oxidase 1)
- BRD3OS (BRD3 opposite strand)
- CYP2R1 (cytochrome P450 family 2 subfamily R member 1)
- KRT4 (keratin 4)
- COX7C (cytochrome c oxidase subunit 7C)
- NOX4 (NADPH oxidase 4)
- DECR2 (2,4-dienoyl-CoA reductase 2)
- EPAS1 (endothelial PAS domain protein 1)
- GNAI2 (G protein subunit alpha i2)
- TRIM13 (tripartite motif containing 13)
- MTHFD2 (methylenetetrahydrofolate dehydrogenase (NADP+ dependent) 2, methenyltetrahydrofolate cyclohydrolase)
- RTN3 (reticulon 3)
- NR2F6 (nuclear receptor subfamily 2 group F member 6)
- NPAS1 (neuronal PAS domain protein 1)
- BCLAF1 (BCL2 associated transcription factor 1)
- DCAF11 (DDB1 and CUL4 associated factor 11)
- COMMD4 (COMM domain containing 4)
- IGF1R (insulin like growth factor 1 receptor)
- SNTB2 (syntrophin beta 2)
- IDUA (alpha-L-iduronidase)
- DCHS2 (dachsous cadherin-related 2)
- SMYD3 (SET and MYND domain containing 3)
- LINC03124 (long independently transcribed non-coding RNA 3124)
- NRXN2 (neurexin 2)
- EFCAB11 (EF-hand calcium binding domain 11)
- CYTH2 (cytohesin 2)
- PHGDH (phosphoglycerate dehydrogenase)
- GPER1 (G protein-coupled estrogen receptor 1)
- CDC5L (cell division cycle 5 like)
- PSG3 (pregnancy specific beta-1-glycoprotein 3)
- MSX1 (msh homeobox 1)
- EPN2 (epsin 2)
- CCT6A (chaperonin containing TCP1 subunit 6A)
- ADK (adenosine kinase)
- BAIAP3 (BAI1 associated protein 3)
- PKP3 (plakophilin 3)
- HIGD1B (HIG1 hypoxia inducible domain family member 1B)
- CCDC144A (coiled-coil domain containing 144A)
- CEP104 (centrosomal protein 104)
- IDS (iduronate 2-sulfatase)
- CALU (calumenin)
- DST (dystonin)
- COL4A3 (collagen type IV alpha 3 chain)
- ARHGEF6 (Rac/Cdc42 guanine nucleotide exchange factor 6)
- MAPKBP1 (mitogen-activated protein kinase binding protein 1)
- SPAG7 (sperm associated antigen 7)
- CUL9 (cullin 9)
- TAX1BP1 (Tax1 binding protein 1)
- CAMK2B (calcium/calmodulin dependent protein kinase II beta)
- CCNA2 (cyclin A2)
- CACNA2D2 (calcium voltage-gated channel auxiliary subunit alpha2delta 2)
- ADCY9 (adenylate cyclase 9)
- DMRT1 (doublesex and mab-3 related transcription factor 1)
- NTRK1 (neurotrophic receptor tyrosine kinase 1)
- CDC14A (cell division cycle 14A)
- C21orf91 (chromosome 21 open reading frame 91)
- ING1 (inhibitor of growth family member 1)

Down-regulated or lower (209):
ABLIM1, ACKR1, ACSBG1, ACTG1, AIF1, AIP, AKR1B1, ALOX12, ALOX12B, ALX3, AMACR, AMDHD2, ANO10, ANXA11, AP1M2, APC2, APEH, APOC2, ARF1, ARID5B, ARL1, ARL4A, ARPC2, ASAP3, ASIC2,
ASMT, ATF4, ATG2B, ATG9A, ATP13A3, ATP2B1, ATP2B2, ATP2C1, ATP5F1C, ATP6V1D, ATRN, ATXN7L1, AUH, B3GALT1, BACH1, BCL6, BNC2, BNIP3L, BRF1, BTC, BZW1, CA4, CABIN1, CACNA1I, CACNG4,
CACNG5, CAMK1G, CAPG, CARMIL1, CCL5, CCN2, CCPG1, CCR9, CD6, CD7, CDC40, CDK10, CENPM, CEP85, CEP97, CFLAR, CHD7, CHD8, CHMP6, CHRNA5, CIAO3, CLDN11, CLPTM1, CMA1, CNOT4,
CNTRL, COBLL1, CPNE6, CPOX, CREB3L1, CRYAB, CSH1, CTNNA1, CTNNAL1, CTRL, CTTN, CUL3, CYLC1, DBH, DDIT4, DDX6, DEPDC5, DHRS9, DICER1, DNAI1, DNAJC22, DNASE1L1, DOC2B, DOT1L, DPP6,
DZIP3, EBAG9, EBLN2, EED, EEF1D, EHBP1, EHMT1, ELAC1, ELK4, ENDOU, EPO, EPS8, ESR1, ETV4, FAM149B1, FAM153A, FER1L4, FKBP4, FMO2, FOLH1, FPGT, FRMD4B, FTCD, FZD1, GABPB1,
GADD45B, GAP43, GARNL3, GART, GAS2, GBP1, GDF15, GDI2, GEMIN2, GFER, GFRA3, GINS3, GIP, GNAS, GNL2, GOLGA7, GPR22, GPX7, GUCY1A2, H2AC6, HAND2, HBQ1, HCN2, HDAC6, HEBP1,
HEMK1, HGFAC, HIF1A, HLA-DRA, HLF, HLTF, HMGCS1, HSF1, HSPA1A, IFNA2, IKBKB, IKBKE, KAZN, KHDC4, KIF14, KYAT3, LINC00652, LPGAT1, LSM14A, MACF1, MRPL19, MSH6, MTCL1, NALF1, NALF2,
NCK2, NELFB, NOS3, NPC1, NPRL2, NRAS, NUP133, PAICS, PLAAT1, PNLIPRP2, PRKACA, PRKACB, PSMG1, PTK2, PTPRC, RBM15B, RBM6, RFX5, RLBP1, RPS6, RRP8, SACK1E, SESN1, SH3BP5, SIRAL2,
SLC37A4, SMNDC1, TIMM9, TJP1, TNIP1, TRIB1, URI1, XPO7, ZMYM2

Set: CPC006 HT29 24H-BRD-K41859756-10.0
